Gene list: CPC008 A375 6H-ncgc00182378-01-10.0
Species: Homo sapiens
Database: Enrichr library LINCS L1000 Chem Pert
Set type: genes differentially expressed after treatment with a drug or compound
Resource: https://clue.io/

Up-regulated or higher (45):
AAGAB, AASS, ACTL7A, AGRN, ALDOB, ANK1, ANKRD12, APOE, BRWD1, CASP1, CCL17, CD40, CD81, CDHR1, CEP290, CLN3, DICER1, DTL, EP300, EPS15, ERLIN1, HSP90B1, IGFBP1, IL17RC, INTS9,
INVS, KCND2, NPAS2, NPFFR1, NR0B1, NR0B2, NRG1, OLFML2B, PHGDH, PMM2, POLD4, PTK2B, RGS9, RNF34, SYNGR3, TADA3, TG, TMEM258, TOX4, UTP25

Down-regulated or lower (30):
- AKT1 (AKT serine/threonine kinase 1)
- AMDHD2 (amidohydrolase domain containing 2)
- APPBP2 (amyloid beta precursor protein binding protein 2)
- ARMH3 (armadillo like helical domain containing 3)
- ASF1B (anti-silencing function 1B histone chaperone)
- ATXN2L (ataxin 2 like)
- AVIL (advillin)
- B4GALT3 (beta-1,4-galactosyltransferase 3)
- BAHCC1 (BAH domain and coiled-coil containing 1)
- BET1 (Bet1 golgi vesicular membrane trafficking protein)
- C14orf93 (chromosome 14 open reading frame 93)
- C2 (complement C2)
- CARMIL1 (capping protein regulator and myosin 1 linker 1)
- CCL18 (C-C motif chemokine ligand 18)
- CDC40 (cell division cycle 40)
- CDKN2D (cyclin dependent kinase inhibitor 2D)
- DYNLT3 (dynein light chain Tctex-type 3)
- FDFT1 (farnesyl-diphosphate farnesyltransferase 1)
- GTSE1 (G2 and S-phase expressed 1)
- HLA-DMA (major histocompatibility complex, class II, DM alpha)
- LINC01565 (long independently transcribed non-coding RNA 1565)
- PLEKHH3 (pleckstrin homology, MyTH4 and FERM domain containing H3)
- PPIL2 (peptidylprolyl isomerase like 2)
- PTPN1 (protein tyrosine phosphatase non-receptor type 1)
- SMARCA4 (SWI/SNF related BAF chromatin remodeling complex subunit ATPase 4)
- SOX11 (SRY-box transcription factor 11)
- TMCO1 (transmembrane and coiled-coil domains 1)
- ZSCAN12 (zinc finger and SCAN domain containing 12)
- ZYX (zyxin)
- ZZEF1 (zinc finger ZZ-type and EF-hand domain containing 1)
